PTEN KD human GSE7562 sample 128
Homo sapiens, Enrichr library Gene Perturbations from GEO

Study: GSE7562
Set type: genes differentially expressed after knockdown, knockout, mutation or overexpression of the named gene
Resource: http://www.ncbi.nlm.nih.gov/geo/

Up-regulated or higher (241):
SELENOK, RPS24, RPL36, EMC6, CTSA, SNRPA, FAM162A, COMMD1, HNRNPA1L2, PTTG1, AHSA1, MTX1, RPL13A, SNRPD2, PSMB7, COX5B, PPIA, UBE2T, RPS4X, EPB41L4A-AS1, RPL29, IMPDH2, ATP5F1B, SEC13, ASS1,
RPL26L1, PABPC3, SDR39U1, KRT8, MRPL11, SNAPIN, RPS18, ZFAS1, CKS2, SNRPG, SLC25A3, NHP2, NDUFB4, RPL4, TOMM7, GPNMB, ACTB, PSMA4, LANCL1, ADRM1, ANXA8, FBL, CKS1B, YIF1A, SLX1A,
UXT, RPL37A, RPS7, UQCRQ, ERP29, SAPCD2, LUZP6, TRGC2, CYC1, PSMB4, RPL9, GPX4, HNRNPA1P10, PSMB3, RPL41, RBBP7, H2AZ2, NDUFA13, RPL36A, ODC1, IMP4, EEF1B2, SLC27A3, AURKA, BOLA3,
PFDN5, H4C3, MRPS24, CRELD2, PRMT1, MTCH2, COX6C, ECI1, TMSB10, HYOU1, PSMB6, CPS1, CENPW, RPL32, SNRNP25, BZW2, NOP56, POLR2H, MRPL22, TUBB4B, FTH1, STOML2, RPL23A, RPL12, S100P,
TKT, IDH3B, ATP5F1C, ANP32B, CDC20, CCT8, ACTG1, RPLP0, CHCHD2, RUMY4, MCM7, HRAS, PHB2, ATP5PO, CDK7, RPL34, ADK, RPS29, PSMA7, ROBO1, DLST, RPS26, RPS21, TUBA1B, PRMT5,
RAB5IF, EIF3I, FAR2, HINT1, RPL10A, RPL21, NDUFS3, EEF1G, SNRPC, RPS3, MANBAL, NDUFA8, HAX1, TUBB, PIGU, MUCL1, RPL8, PSMD4, ADI1, PKM, RPL17, NME1-NME2, KNSTRN, RUVBL2, MRPL18,
GOT1, YBX1, RPL35, STARD3NL, EDF1, TPRKB, UBB, EEF1A1P9, RNASEH2A, MCCC1, KIF20A, HSPE1, FTL, TPX2, SLC3A2, HMGN2, RPL13, TARP, CORO1A, SRM, CDC26, SNHG8, SNRPF, MRPS28, MRPL37,
PSMB5, PON2, PSMA6, CCT7, NQO1, LY6D, ECHS1, HMGN3, OXA1L, TMEM258, MAPRE1, SRP19, EIF3H, RPS15, DAZAP2, RPS6, PPA1, MRPS6, MEA1, CDK1, H19, EEF1A2, RPL19, SDC4, RPL14,
UQCRC1, CTSV, NDUFA9, PSMC3, MIEN1, RACK1, COX6A1, ZDHHC20, CTSL, TOMM70, PSMA5, AGR2, TUBA1C, ORMDL2, CCT5, RPL31, STARD7, TUBB3, RPS17, ATP5MJ, NELFCD, MT-CO1, UBE2C, FTH1P5, ATP5MC1,
RPN2, NOP10, C12orf57, RPL18AP3, UBA52, EEF2, APEX1, CDC123, UQCRH, PSMA1, RPLP0P6, GAPDH, CISD1, SNHG32, CXXC5, MSRB1

Down-regulated or lower (359):
ACAA1, ACLY, ACSL1, ACTN4, ACTR2, ADIRF, ADNP, ALDH1A3, AMIGO2, AP1G2, AP2S1, ARF1, ARPC3, ATAD2, ATP1B1, ATP5F1E, ATP6V1F, BACE2, BASP1, BLVRA, C19orf33, CAP1, CAPN2, CAPNS1, CAPZA1,
CAPZA2, CCAR1, CCDC47, CCND1, CD164, CD24, CD46, CD59, CD9, CDC6, CDIPT, CDK12, CEBPB, CEBPZ, CEP15, CERS2, CFL1, CHAMP1, CHMP2A, CHP1, CLDN4, CLDN7, CNBP, COX5A, COX7C,
COXFA4, CPE, CPNE3, CRABP2, CREG1, CYB561, CYFIP1, DAD1, DAP3, DCAF6, DDIT4, DDX21, DDX5, DECR1, DEGS1, DEK, DERL1, DHCR24, DHRS2, DHX15, DNTTIP2, DPM1, DSTN, DUSP4, DUT,
DYNLL1, DYNLT1, EFHD1, EIF4A2, EIF4A3, EIF4G2, ELOB, ELOC, ELOVL1, EMP2, ENO1, ENOPH1, EPAS1, EPCAM, ERBB2, ERH, ERMP1, ETFA, FAM8A1, FASN, FAT1, FKBP2, FN3KRP, FNBP1L, GGCT,
GLUL, GOLPH3, GORASP2, GPR160, GSTM3, GTF2IP1, H2AC19, H2AC6, H2AZ1, H2BC12, H2BC12L, HACD3, HADHB, HERPUD1, HIGD2A, HK1, HNRNPA3, HNRNPH1, HNRNPK, HNRNPR, HSPA1B, HSPA8, HSPB1, IARS2, ID1,
ID3, IER2, IER3, IGFL1, IMP3, INHBB, IRF2BPL, IRX3, ITM2B, JUP, KHDC4, KLHDC2, KPNA2, KRT18, KRT19, KRT4, KRT80, KRT81, KTN1, LACTB2, LAMP1, LAPTM4A, LBR, LCLAT1, LDHA,
LGALS3BP, LITAF, LOC728825, LPCAT1, LRATD2, LRBA, LRRC47, LSM1, MAL2, MALAT1, MAT2A, MDH2, MED1, MFSD1, MIF, MIMS2, MLF2, MLPH, MRFAP1, MRPL15, MRPL36, MT-ATP6, MT-CO2, MT-ND2, MT-ND3,
MT-ND4, MT1X, MT2A, MYBL2, MYD88, MYL6, NAA20, NAP1L1, NBPF15, NCKAP1, NCOA4, NDUFA3, NDUFA5, NDUFB1, NDUFB5, NEAT1, NEDD8, NET1, NFYB, NIPSNAP2, NMD3, NME1, NOP58, NOTCH2NLA, NPTN,
NUPR1, OAT, OAZ1, ORMDL3, P4HB, PBX1, PCNA, PDIA3, PEA15, PGK1, PILRB, PKIA, PLP2, PLXNB2, PMEPA1, POLR2B, PP14571, PPA2, PPCS, PPIF, PPP1CC, PPT1, PRKAR1A, PRNP, PRR34-AS1,
PRXL2A, PSAP, PSME2, PTENP1, PTGES3, PTMAP5, PTP4A2, PTPRO, PTTG1IP, PUS7, RAB10, RAB1A, RAB25, RAB6A, RAC1, RAP1B, RARS1, RHOA, RHPN2, RNASET2, RNF11, RNF114, RNF145, RPL11, RPL24,
RPL26, RPL27, RPL39, RPL5, RPL7, RPP21, RPS25, RPS27A, RPS8, RPSA, RRM2, RTN4, S100A10, S100A14, S100A16, S100A4, S100A6, S100A9, SACM1L, SARAF, SCD, SCO2, SCRN1, SDC1, SEC24B,
SEC31A, SEC31B, SELENOF, SELENOW, SEM1, SERBP1, SERHL, SERHL2, SLC38A1, SLC38A2, SLC5A6, SNHG1, SNHG19, SNX7, SPCS2P4, SPINT2, SQOR, SRP9, SRSF2, SRSF6, SSBP1, SSR4, STT3A, SUB1, SUMF2,
SUSD2, SYBU, SYNGR2, SYPL1, TACSTD2, TCEAL4, TCERG1, TFAP2C, TFRC, TIMM17A, TIMM21, TK1, TM9SF2, TMA7, TMBIM1, TMED10, TMEM123, TMEM138, TMEM147, TMEM14C, TMEM192, TMEM230, TMEM59, TMSB4X, TOB1,
TOMM20, TOMM6, TP53INP2, TPD52, TPT1, TRAM1, TRMT112, TRPS1, TSPAN13, TSTD1, TXNRD1, UAP1, UBE2Q2, UBL3, UCP2, UFC1, UNG, USO1, VAMP8, VDAC2, VPS28, VTCN1, WWP1, XIST, YWHAB,
YWHAG, YWHAQ, ZDHHC6, ZHX1, ZMPSTE24, ZNF217, ZNF367, ZNF704, ZWINT
